Organism: Homo sapiens
Source: Enrichr library LINCS L1000 Chem Pert
Set type: genes differentially expressed after treatment with a drug or compound
Resource: https://clue.io/

Up-regulated or higher (90):
- DSG2 (desmoglein 2)
- EML3 (EMAP like 3)
- C5 (complement C5)
- CORO1A (coronin 1A)
- ZRSR2 (zinc finger CCCH-type, RNA binding motif and serine/arginine rich 2)
- DCAF11 (DDB1 and CUL4 associated factor 11)
- PHGDH (phosphoglycerate dehydrogenase)
- AASS (aminoadipate-semialdehyde synthase)
- CALD1 (caldesmon 1)
- ST3GAL6 (ST3 beta-galactoside alpha-2,3-sialyltransferase 6)
- NOLC1 (nucleolar and coiled-body phosphoprotein 1)
- ARHGAP33 (Rho GTPase activating protein 33)
- ZNHIT2 (zinc finger HIT-type containing 2)
- NREP (neuronal regeneration related protein)
- ZSCAN16 (zinc finger and SCAN domain containing 16)
- ZNHIT3 (zinc finger HIT-type containing 3)
- ACTL7A (actin like 7A)
- PTCRA (pre T cell antigen receptor alpha)
- ZYX (zyxin)
- RENBP (renin binding protein)
- ZNHIT6 (zinc finger HIT-type containing 6)
- ITGB3 (integrin subunit beta 3)
- CLOCK (clock circadian regulator)
- APEH (acylaminoacyl-peptide hydrolase)
- ARPC2 (actin related protein 2/3 complex subunit 2)
- TADA3 (transcriptional adaptor 3)
- DBP (D-box binding PAR bZIP transcription factor)
- DLGAP2 (DLG associated protein 2)
- NR2F6 (nuclear receptor subfamily 2 group F member 6)
- IGHM (immunoglobulin heavy constant mu)
- COPZ2 (coat protein complex I subunit zeta 2)
- TRIM13 (tripartite motif containing 13)
- PTK2B (protein tyrosine kinase 2 beta)
- PMPCA (peptidase, mitochondrial processing subunit alpha)
- NRL (neural retina leucine zipper)
- ISOC1 (isochorismatase domain containing 1)
- UTP14A (UTP14A small subunit processome component)
- EN1 (engrailed homeobox 1)
- HCG4B (HLA complex group 4B)
- ZZEF1 (zinc finger ZZ-type and EF-hand domain containing 1)
- CCHCR1 (coiled-coil alpha-helical rod protein 1)
- GOLGB1 (golgin B1)
- NPRL3 (NPR3 like, GATOR1 complex subunit)
- ATP6V0C (ATPase H+ transporting V0 subunit c)
- CPOX (coproporphyrinogen oxidase)
- ANO10 (anoctamin 10)
- GPR22 (G protein-coupled receptor 22)
- EDA (ectodysplasin A)
- FAM135A (family with sequence similarity 135 member A)
- ITGA2B (integrin subunit alpha 2b)
- PSMB5 (proteasome 20S subunit beta 5)
- ARHGAP35 (Rho GTPase activating protein 35)
- HSPH1 (heat shock protein family H (Hsp110) member 1)
- KCNJ12 (potassium inwardly rectifying channel subfamily J member 12)
- ZNF783 (zinc finger protein 783)
- INVS (inversin)
- FPGS (folylpolyglutamate synthase)
- ZSCAN12 (zinc finger and SCAN domain containing 12)
- AGO2 (argonaute RISC catalytic component 2)
- ZNF787 (zinc finger protein 787)
- AZGP1P1 (AZGP1 pseudogene 1)
- HOMER2 (homer scaffold protein 2)
- ATP5MJ (ATP synthase membrane subunit j)
- ASMTL (acetylserotonin O-methyltransferase like)
- CD44 (CD44 molecule (IN blood group))
- IFT81 (intraflagellar transport 81)
- PPP2R5D (protein phosphatase 2 regulatory subunit B'delta)
- CLDN7 (claudin 7)
- PAX4 (paired box 4)
- POU5F1P4 (POU class 5 homeobox 1 pseudogene 4)
- ATXN10 (ataxin 10)
- DICER1 (dicer 1, ribonuclease III)
- PLCE1 (phospholipase C epsilon 1)
- ZNF586 (zinc finger protein 586)
- AOX1 (aldehyde oxidase 1)
- TLCD3A (TLC domain containing 3A)
- NRF1 (nuclear respiratory factor 1)
- EIF3G (eukaryotic translation initiation factor 3 subunit G)
- HSP90B1 (heat shock protein 90 beta family member 1)
- GOSR1 (golgi SNAP receptor complex member 1)
- MARS1 (methionyl-tRNA synthetase 1)
- AK2 (adenylate kinase 2)
- ZNF79 (zinc finger protein 79)
- PHKB (phosphorylase kinase regulatory subunit beta)
- KERA (keratocan)
- LOC145678
- CPNE6 (copine 6)
- DDX31 (DEAD-box helicase 31)
- HEMK1 (HemK methyltransferase 1, mitochondrial release factors N(5)-glutamine)
- ZNHIT1 (zinc finger HIT-type containing 1)

Down-regulated or lower (42):
- ABCG1 (ATP binding cassette subfamily G member 1)
- ACO2 (aconitase 2)
- AHSA1 (activator of HSP90 ATPase activity 1)
- AKAP1 (A-kinase anchoring protein 1)
- ARHGEF6 (Rac/Cdc42 guanine nucleotide exchange factor 6)
- BRD4 (bromodomain containing 4)
- C2 (complement C2)
- CA5BP1 (carbonic anhydrase 5B pseudogene 1)
- CALM1 (calmodulin 1)
- CALU (calumenin)
- CDKN1C (cyclin dependent kinase inhibitor 1C)
- CFLAR (CASP8 and FADD like apoptosis regulator)
- CLINT1 (clathrin interactor 1)
- COX7A2 (cytochrome c oxidase subunit 7A2)
- CYP2A7 (cytochrome P450 family 2 subfamily A member 7)
- CYP3A43 (cytochrome P450 family 3 subfamily A member 43)
- DNAH17 (dynein axonemal heavy chain 17)
- DRD1 (dopamine receptor D1)
- ESRRA (estrogen related receptor alpha)
- EXOC2 (exocyst complex component 2)
- EYA2 (EYA transcriptional coactivator and phosphatase 2)
- GAS2 (growth arrest specific 2)
- GIT2 (GIT ArfGAP 2)
- GNPAT (glyceronephosphate O-acyltransferase)
- GSTZ1 (glutathione S-transferase zeta 1)
- HTR2C (5-hydroxytryptamine receptor 2C)
- HTR3A (5-hydroxytryptamine receptor 3A)
- HTR5A (5-hydroxytryptamine receptor 5A)
- IDH2 (isocitrate dehydrogenase (NADP(+)) 2)
- IPO13 (importin 13)
- ITCH (itchy E3 ubiquitin protein ligase)
- LMF2 (lipase maturation factor 2)
- MYBL2 (MYB proto-oncogene like 2)
- P4HA2 (prolyl 4-hydroxylase subunit alpha 2)
- PARP2 (poly(ADP-ribose) polymerase 2)
- PRL (prolactin)
- SLC37A4 (solute carrier family 37 member 4)
- TBP (TATA-box binding protein)
- TIPARP (TCDD inducible poly(ADP-ribose) polymerase)
- TMEM109 (transmembrane protein 109)
- UCP3 (uncoupling protein 3)
- ZWILCH (zwilch kinetochore protein)

Gene list: CPC007 HCC515 6H-stock1s-53863-10.0
